Glutamatergic Neuron Gene Module 1 PMID19638972
Homo sapiens, Enrichr library HDSigDB Human 2021

Study: PMID:19638972
Set type: gene signatures collected for Huntington's disease research
Resource: https://www.hdinhd.org/

Genes (351):
PHKA1, CSDC2, KCNIP1, ARC, PHKA2, CHID1, ADORA1, GRM8, LRRC57, RAP2B, CINP, ZNRF2, LDB2, PRPSAP1, NEDD4L, SLC32A1, CIRBP, UPF2, RASL11B, PDGFB, KCNMB4, LIG1, NRAS, R3HDM1, COTL1,
SYNRG, YKT6, H3C13, MAPK8IP1, MYADM, ZBTB18, CA12, PFKL, HLA-DMA, ARHGAP24, RIOX2, DUSP19, USP29, GMCL1, ARAP2, LTN1, RASGRP1, KALRN, ADD1, EIPR1, PPP3CA, RAB40AL, AK4P3, ECE2, RYR2,
KIF3A, GRIK1, SEC22B, NRTN, PDXK, RRAS2, RELN, FHL2, MRAS, HEBP1, MSTO1, LTK, BTG2, NTSR2, ZNF467, GFER, CUL2, CAMKK2, GDA, TMED10, YES1, ADCY9, PRNP, TNRC6A, MBP,
H3-5, DGAT2, MRPL52, MTSS1, SLC8A1, IFT70A, TMEM121B, BRK1, OLA1, H3C15, HOPX, NRCAM, KCNC1, ILF3, INPP5E, F2R, RAB40A, EPHA7, CLPP, ZNF274, LEPROT, CRTAP, LMO4, SRF, MYH3,
CALHM5, NEUROD2, RGS4, ENSA, RMND5B, NME5, KLF10, MAL2, ARPP21, CDADC1, GPM6B, STX1A, TNNT2, RND2, DKK3, ETS2, SERTAD1, PRKCG, FAM131A, ANKS1A, POLR3K, TWF2, PIP4K2A, SMARCC1, MAP3K1,
CCDC90B, CX3CL1, TIMP3, AS3MT, AK5, MED10, GPR37, B4GALT6, SRR, PTK2, ANKRD33B, NPC2, TJP1, TESC, SH3RF1, THEM4, CNN3, SOWAHC, RAB40B, SLC44A1, P4HA1, IFT70B, ATP1A1, PLEKHG5, MAPK1,
ANAPC13, TCIM, CPD, CASP9, MVB12B, WWC1, ZZZ3, EPS8, CCND1, KAT2B, NSMCE3, ARHGEF7, TBPL1, TRIAP1, RAB15, BTBD10, KLHL2, NIP7, DBNDD1, ST8SIA4, ERF, ENC1, CCKBR, CNTNAP2, RASAL1,
TYRO3, NRGN, POLR1E, ME1, SOWAHA, ABI1, KLHL13, CLIC4, ASRGL1, H3-3A, NPAS2, LSM8, ST3GAL5, ETV1, FEZF2, ARPC5, NCK2, RAB3IP, GKAP1, PRKY, CACNB1, GAD2, LMO2, FRMD6, ITPKA,
TTC28, ZNF790, SH3BGRL3, MTPN, PAM, NECTIN2, RAP1BL, SLF2, POLR1D, BTG1, SPSB4, DIAPH2, RNF112, RAP2A, ECI1, RIN1, COL6A2, DNER, OASL2P, CHCHD6, TPM1, MAFK, CREG1, IFIT2, FGFR2,
PSRC1, EGR4, FAM81A, KLF15, AP1S1, CHD1L, SLC12A6, KIF17, FGF11, ABCA1, IER5, COPRS, ICAM5, SLC17A6, NR3C1, PCP4L1, AKIRIN1, PCBD1, WNT5B, NUP58, ARPP19, SKAP2, GMCL2, HSD17B12, ITSN2,
NEUROD1, HJURP, RAP1B, PRKX, SESN2, RNH1, FKBP1A, COQ8A, FOXP1, DYNLL1, PGD, GPR137B, OTULINL, RCC2, ZNF385A, HIVEP2, CYP7B1, IL17RA, BACH1, ZNF706, ERI1, PPP2R5C, FGFR1OP2, PTPRO, ACTR3,
GRTP1, RHOU, CALHM2, ARHGEF2, RASL10A, WDFY1, ZMAT2, CXCL12, CIAPIN1, ARHGAP12, PTGS2, EID1, DUSP14, UBR5, UNC119, H3C14, CDK18, NEUROD6, TBR1, SEPTIN11, SLC6A1, AK4, SNCAIP, PNOC, PTPRM,
LIN7B, FAM20C, HSD17B10, YPEL5, SYNPR, PAK1, FTH1, SNTG1, CORO1A, TIPE1, LATS2, EGFL7, NPTX1, CBLN1, MAS1, OSBPL9, SYT5, ERBIN, ECHDC2, MFSD8, ACHE, RGS14, AMZ2, SH3GL2, HTRA1,
PPP3R1, GRIA2, MEG3, CYGB, ST6GALNAC6, APPL2, ASPH, CLCN5, VASH2, FKBP1C, SYT13, RPP25, KPNA1, KIAA0513, DBT, MSI1, QKI, GAD1, LTBP3, CRYM, CRIP2, CKAP4, PRKAB1, EXT1, SBNO1,
ABAT
